Organism: Mus musculus (genes given as human orthologs)
Source: ChEA3 benchmark signatures
Content: genes that go up after a single transcription factor is knocked out, knocked down or overexpressed (GEO study)

Genes (287):
ADNP, AKAP13, AKAP8, ANKHD1, ANKRD50, ANP32E, AP3S1, ARF3, ARF4, ARHGAP15, ARHGDIB, ARID1A, ARID2, ATF7IP, ATP13A3, ATRX, ATXN2L, AVL9, BAZ2A, BCLAF1, BPTF, BTAF1, BZW1, CALR, CAMK4,
CCNL1, CCNT2, CCR9, CCT4, CD2, CD2AP, CD53, CD96, CDC42, CEP97, CHMP1B, CLK1, CMPK1, CNOT1, CNOT6, COX6C, CPSF6, CREBBP, CSDE1, CTCF, CTNNB1, CTSE, CTSL, CYB5A, CYB5D1,
CYLD, DAZAP2, DDX42, DDX5, DENND4C, DHX36, DHX9, DNAJB9, DOCK10, DOCK11, DPP4, DPP8, EIF3A, EIF3E, EIF4A1, EIF4A2, EIF5, EP300, EPC2, ERBIN, ERO1B, ESYT2, EXOC6, FXR1, FYB1,
GATAD2B, GDPD3, GGNBP2, GLCCI1, GLS, GMFB, GNAI3, GNG10, GPBP1, GPBP1L1, GPRASP3, GSK3B, HMGN5, HNRNPA2B1, HNRNPC, HNRNPD, HNRNPL, HNRNPU, HSP90AA1, HSPA8, IL6ST, ITM2A, JAK1, KDM3A, KDM5A,
KDM5B, KDM6A, KHDRBS1, KIF21B, KLHL24, KPNA4, LNPEP, LYST, MACF1, MAPRE1, MARCKS, MATR3, MED1, MGA, MGST2, MIA2, MID1, MSL2, MT-CO2, MTF2, MYB, MYSM1, NACA, NAV2, NDUFC2,
NEDD4, NIPBL, NKTR, NPM1, NR2C2, NUP153, NUP98, NXF1, OGT, OSBPL8, PAIP1, PAIP2, PAN3, PAPOLA, PAPOLG, PBRM1, PCF11, PCM1, PCMTD2, PDCD4, PDS5A, PECAM1, PFN1, PHF14, PIK3CA,
PNRC2, PPID, PPP2R5A, PPP3CB, PRP4K, PRPF40A, PRRC2C, PTPRC, PUM1, PUM2, QRICH1, RAB2A, RABGAP1, RANBP2, RAP1A, RASA1, RB1, RBM25, RBM26, RBM39, RBMX, RBMXL1, RFX7, RLF, RMND5A,
RN7SK, RNF38, RNY3, ROCK1, RPL10A, RPL12, RPL17, RPL31, RPL39, RPL4, RPL5, RPL7, RPS15A, RPS20, RPS29, RPS4X, RPS6, RPS9, RTF1, SBNO1, SCAF8, SCARB2, SEPTIN7, SERINC1, SERP1,
SETD2, SETX, SF3B1, SH2D1A, SH3BGRL3, SKP1, SLC15A2, SMAP2, SMC3, SMC4, SMC6, SNORA16A, SNORA2C, SNORA3A, SNORD14D, SNORD14E, SNORD22, SNORD32A, SNORD33, SNORD47, SNORD49B, SNORD55, SNORD57, SNORD61, SNORD73B,
SNORD82, SNRNP70, SNRPE, SOCS4, SON, SP100, SPOPL, SPTBN1, SRRM2, SRSF6, SRSF7, SSB, STAG2, STK17B, SUCO, SUZ12, SYNCRIP, TAF1B, TAOK1, TASOR, TAX1BP1, TCF12, TENT2, TESPA1, THEMIS,
TIA1, TLK2, TM9SF3, TMEM123, TMSB10, TOP2B, TOX, TPR, TRAT1, TRIM59, TRPM7, TUBE1, TUG1, TUT7, TXNIP, UBE2D1, UBE2D3, UBE2H, USP9X, VIM, WAPL, WDR26, XIST, XPO1, YME1L1,
YTHDC1, YTHDF3, YWHAE, ZC3H13, ZFC3H1, ZFP62, ZFR, ZMYM2, ZNF292, ZNF638, ZNRF1, ZYG11B

Experiment: TCF3 KO MOUSE GSE19923 CREEDSID GENE 2167 UP
